CPC006 A673 6H-chemistry 2804-10.0
Homo sapiens, Enrichr library LINCS L1000 Chem Pert

Set type: genes differentially expressed after treatment with a drug or compound
Resource: https://clue.io/

Up-regulated or higher (123):
- AAK1 (AP2 associated kinase 1)
- AASS (aminoadipate-semialdehyde synthase)
- ABAT (4-aminobutyrate aminotransferase)
- ABCB6 (ATP binding cassette subfamily B member 6 (LAN blood group))
- ADCYAP1 (adenylate cyclase activating polypeptide 1)
- ADH5 (alcohol dehydrogenase 5 (class III), chi polypeptide)
- AK2 (adenylate kinase 2)
- ALDOB (aldolase, fructose-bisphosphate B)
- AMT (aminomethyltransferase)
- AMZ2 (archaelysin family metallopeptidase 2)
- ANKLE2 (ankyrin repeat and LEM domain containing 2)
- ANKRA2 (ankyrin repeat family A member 2)
- ANKRD10 (ankyrin repeat domain 10)
- ANKRD12 (ankyrin repeat domain 12)
- APEH (acylaminoacyl-peptide hydrolase)
- APOE (apolipoprotein E)
- ARL6IP1 (ARL6 interacting reticulophagy regulator 1)
- ASRGL1 (asparaginase and isoaspartyl peptidase 1)
- ATXN2L (ataxin 2 like)
- AURKA (aurora kinase A)
- BBX (BBX high mobility group box domain containing)
- BCL2L14 (BCL2 like 14)
- C11ORF48
- C11orf71 (chromosome 11 open reading frame 71)
- C2CD5 (C2 calcium dependent domain containing 5)
- C5 (complement C5)
- CA14 (carbonic anhydrase 14)
- CACNG5 (calcium voltage-gated channel auxiliary subunit gamma 5)
- CASKIN2 (CASK interacting protein 2)
- CASP10 (caspase 10)
- CCDC59 (coiled-coil domain containing 59)
- CCL25 (C-C motif chemokine ligand 25)
- CCNB1 (cyclin B1)
- CCND2 (cyclin D2)
- CCR9 (C-C motif chemokine receptor 9)
- CD4 (CD4 molecule)
- CD40 (CD40 molecule)
- CD44 (CD44 molecule (IN blood group))
- CD58 (CD58 molecule)
- CD81 (CD81 molecule)
- CDC27 (cell division cycle 27)
- CDH3 (cadherin 3)
- CDHR1 (cadherin related family member 1)
- CDK16 (cyclin dependent kinase 16)
- CENPI (centromere protein I)
- CEP68 (centrosomal protein 68)
- CEP76 (centrosomal protein 76)
- CEP97 (centrosomal protein 97)
- CFH (complement factor H)
- CHD8 (chromodomain helicase DNA binding protein 8)
- CLN3 (CLN3 lysosomal/endosomal transmembrane protein, battenin)
- CLU (clusterin)
- CRY2 (cryptochrome circadian regulator 2)
- CTF1 (cardiotrophin 1)
- CYP2W1 (cytochrome P450 family 2 subfamily W member 1)
- DGCR11 (DiGeorge syndrome critical region gene 11)
- DICER1 (dicer 1, ribonuclease III)
- DNAJC4 (DnaJ heat shock protein family (Hsp40) member C4)
- DTL (denticleless E3 ubiquitin protein ligase adapter)
- DTNB (dystrobrevin beta)
- EDA (ectodysplasin A)
- ENSA (endosulfine alpha)
- EP300 (EP300 lysine acetyltransferase)
- EPOR (erythropoietin receptor)
- ERGIC3 (ERGIC and golgi 3)
- ERLIN1 (ER lipid raft associated 1)
- ESR1 (estrogen receptor 1)
- FBXL12 (F-box and leucine rich repeat protein 12)
- FGF5 (fibroblast growth factor 5)
- FOXC2 (forkhead box C2)
- GHITM (growth hormone inducible transmembrane protein)
- GINS2 (GINS complex subunit 2)
- GYS1 (glycogen synthase 1)
- HCG4B (HLA complex group 4B)
- HMOX2 (heme oxygenase 2)
- HNF4G (hepatocyte nuclear factor 4 gamma)
- HOMER2 (homer scaffold protein 2)
- HSP90B1 (heat shock protein 90 beta family member 1)
- HSPH1 (heat shock protein family H (Hsp110) member 1)
- IDUA (alpha-L-iduronidase)
- IGHM (immunoglobulin heavy constant mu)
- MAP2K4 (mitogen-activated protein kinase kinase 4)
- MELK (maternal embryonic leucine zipper kinase)
- MIA2 (MIA SH3 domain ER export factor 2)
- MISP (mitotic spindle positioning)
- MMP1 (matrix metallopeptidase 1)
- MNAT1 (MNAT1 component of CDK activating kinase)
- MRPL24 (mitochondrial ribosomal protein L24)
- MTCL1 (microtubule crosslinking factor 1)
- NMT1 (N-myristoyltransferase 1)
- ODR4 (odr-4 GPCR localization factor homolog)
- OLFML2B (olfactomedin like 2B)
- P4HA2 (prolyl 4-hydroxylase subunit alpha 2)
- PDIA5 (protein disulfide isomerase family A member 5)
- PHGDH (phosphoglycerate dehydrogenase)
- PKLR (pyruvate kinase L/R)
- PLXNA1 (plexin A1)
- PPP1R14B (protein phosphatase 1 regulatory inhibitor subunit 14B)
- PRCP (prolylcarboxypeptidase)
- PRR5 (proline rich 5)
- PTK2B (protein tyrosine kinase 2 beta)
- REEP5 (receptor accessory protein 5)
- REG1CP (regenerating family member 1 gamma, pseudogene)
- RFPL2 (ret finger protein like 2)
- RFX1 (regulatory factor X1)
- RITA1 (RBPJ interacting and tubulin associated 1)
- SH3BP5 (SH3 domain binding protein 5)
- SLC27A3 (solute carrier family 27 member 3)
- SLC30A10 (solute carrier family 30 member 10)
- SMNDC1 (survival motor neuron domain containing 1)
- SMYD3 (SET and MYND domain containing 3)
- SNHG20 (small nucleolar RNA host gene 20)
- SPINK2 (serine peptidase inhibitor Kazal type 2)
- SYNGR3 (synaptogyrin 3)
- TADA3 (transcriptional adaptor 3)
- TMEM258 (transmembrane protein 258)
- TMEM97 (transmembrane protein 97)
- TRIM13 (tripartite motif containing 13)
- UBQLN2 (ubiquilin 2)
- USP22 (ubiquitin specific peptidase 22)
- UTP14A (UTP14A small subunit processome component)
- ZNF586 (zinc finger protein 586)
- ZNF813 (zinc finger protein 813)

Down-regulated or lower (55):
EFHD1, ITCH, DIPK2B, AFM, FBRS, RABEPK, ECEL1, LDAH, NRF1, HBS1L, BCLAF1, CEP164, ARPP19, BMP3, CSNK2A1, CDK5RAP3, CCDC40, ADCY9, ERG28, PSMB10, DHDDS, CDC14A, ZNF821, CTAGE11P, CSGALNACT2,
CDC34, GAPDH, GCAT, LPCAT4, CALU, EYA2, CCDC33, ATXN10, C1D, BZW1, CDC16, B4GALT4, CDK10, APOC1, FFAR2, GAPVD1, TOR1AIP1, NPR2, IGF1R, GABPB1, HTR5A, KCNH6, CAPG, CADM4, DCP1A,
ZNF83, COPB2, PRKCI, CTNNA1, BAZ2A
